Organism: Homo sapiens
Source: CM4AI KOLF21J CRISPRi Gene Perturbation Atlas, Harmonizome

Up-regulated genes (214):
ADAM8 ADTRP AGAP1 AKR1B10 ALAD ALDOB AMN ANKRD2 ANKRD39 ANKRD55 APOH ARHGAP15 ARSH ART1 ARV1 ATP13A3 ATP1A4 AWAT2 BMP3 BRDT BTC C11orf96 C2CD4D C3orf80 C5AR2
C9 CC2D2B CCDC198 CCR10 CD177 CD5 CD68 CELF3 CEP295NL CERKL CFAP90 CHI3L2 CLDN34 CLEC20A CLEC4D CLIC2 CNTNAP4 CRYBA1 CRYBB3 CRYGA CTSS CTXND2 CUL5 CX3CL1 CXCR6
CYP26A1 DAPL1 DCAF12L2 DKK3 DMRTC1B DYRK1B ECM1 EFCC1 EFNB1 ELAVL4 EMC7 EMCN EPHB3 EVPL F7 FAM131C FAM228B FAM81B FIMP1 FPR3 FRMD3 FSTL3 GALNT10 GARIN1A GC
GCSAM GDF9 GDPD3 GLIPR1L2 GLT1D1 GNRHR GOLGA8K GPR150 GRK1 HAS1 HCN2 HGF HRG HUS1B IDUA IL16 IRX5 ITGAD IZUMO1 KCNA6 KCNIP4 KCNK7 KLHL34 KRTAP5-2 KYNU
LBP LDB3 LIPA LRRC61 MAGEB17 MAL MAMDC2 MBOAT4 MCHR1 MINAR2 MPIG6B MSANTD1 MSL2 MYLK2 MYOC NANOS3 NDOR1 NDUFA5 NEUROG3 NHLRC1 NOX4 NPAP1 NPFF NPFFR2 NPIPB8
NSG2 NWD1 NXPE2 OAZ3 OR1C1 OR2F1 PANO1 PAX2 PBOV1 PCDH12 PCDHA3 PCDHB7 PCDHGA6 PDE6C PIERCE2 PKLR PLEKHG7 PLEKHN1 PLGLB1 PLIN4 PON2 POU2AF3 PPM1E PPRC1 PREB
PRPF19 PSCA RABL2B RAG2 RAMACL RASD1 REN RGS22 RGS8 RIMBP2 RNF113B RPEL1 RRP12 RSPH1 RTN4RL1 SAMD11 SAMD15 SCRT1 SCYL1 SEC14L3 SEC22C SERF1A SHBG SLC25A31 SLC25A45
SLC36A2 SLC45A2 SLC6A3 SMIM5 SPAAR SPACA3 SPACDR SPI1 SPMIP7 SPSB1 SRD5A2 SSTR5 ST18 STRC SV2C TBX3 TBXA2R TCF7L1 TDRD9 TEX29 TEX48 TMEM132D TMEM160 TMEM31 TMEM81
TNK2 TOMT TP63 TRIM50 TSEN2 TYROBP VCX3B VWA3B ZBTB7B ZCCHC9 ZHX2 ZMYND10 ZMYND12 ZNF440

Silenced gene: ARMC1
